Organism: Homo sapiens
Source: Harmonizome dataset LINCS L1000 CMAP Signatures of Differentially Expressed Genes for Small Molecules
Set type: small molecule perturbation
Association: gene-small molecule associations by differential expression of gene following small molecule perturbation
Measurement: gene expression by L1000 assay

Increased expression (56):
- 1060P11.3
- ADM (adrenomedullin)
- AK4 (adenylate kinase 4)
- ARL4A (ARF like GTPase 4A)
- CA12 (carbonic anhydrase 12)
- CA2 (carbonic anhydrase 2)
- CDKN1A (cyclin dependent kinase inhibitor 1A)
- CHI3L1 (chitinase 3 like 1)
- CKB (creatine kinase B)
- COLEC12 (collectin subfamily member 12)
- CRABP1 (cellular retinoic acid binding protein 1)
- DDIT4 (DNA damage inducible transcript 4)
- DKK1 (dickkopf Wnt signaling pathway inhibitor 1)
- EIF1AY (eukaryotic translation initiation factor 1A Y-linked)
- FGF13 (fibroblast growth factor 13)
- FZD7 (frizzled class receptor 7)
- GPM6A (glycoprotein M6A)
- H1-2 (H1.2 linker histone, cluster member)
- H2BC12 (H2B clustered histone 12)
- H2BC12L (H2B clustered histone 12 like)
- HEPH (hephaestin)
- HK2 (hexokinase 2)
- HMOX1 (heme oxygenase 1)
- IDO1 (indoleamine 2,3-dioxygenase 1)
- IL1R2 (interleukin 1 receptor type 2)
- LYPD3 (LY6/PLAUR domain containing 3)
- MMP3 (matrix metallopeptidase 3)
- NPTX2 (neuronal pentraxin 2)
- NTRK2 (neurotrophic receptor tyrosine kinase 2)
- PAK6 (p21 (RAC1) activated kinase 6)
- PDZK1IP1 (PDZK1 interacting protein 1)
- PHLDA1 (pleckstrin homology like domain family A member 1)
- PLAAT1 (phospholipase A and acyltransferase 1)
- PLCG2 (phospholipase C gamma 2)
- PLIN2 (perilipin 2)
- PROM1 (prominin 1)
- RNASE1 (ribonuclease A family member 1, pancreatic)
- S100A7 (S100 calcium binding protein A7)
- S100A8 (S100 calcium binding protein A8)
- SAT1 (spermidine/spermine N1-acetyltransferase 1)
- SERTAD2 (SERTA domain containing 2)
- SLC11A2 (solute carrier family 11 member 2)
- SLC2A1 (solute carrier family 2 member 1)
- SLC6A8 (solute carrier family 6 member 8)
- SLC7A5 (solute carrier family 7 member 5)
- SPAG4 (sperm associated antigen 4)
- STC1 (stanniocalcin 1)
- TGFA (transforming growth factor alpha)
- TMEM158 (transmembrane protein 158)
- TRIM2 (tripartite motif containing 2)
- TUBB2A (tubulin beta 2A class IIa)
- TXN (thioredoxin)
- UGDH (UDP-glucose 6-dehydrogenase)
- UGP2 (UDP-glucose pyrophosphorylase 2)
- VEGFA (vascular endothelial growth factor A)
- ZNF586 (zinc finger protein 586)

Decreased expression (46):
ADAMTS1, ALDH1A3, ASCL1, CAMK2N1, CORO1A, CYB561, EFEMP1, ENC1, F3, FBN2, FKBP1A, FSTL1, GULP1, GUSBP3, HPGD, IDI1, KLHDC2, LAPTM4B, LGALS3BP, MATN2, MEIS1, MLPH, NREP, NT5DC2, PCLAF,
PCNA, PLAT, PRKAR2B, PSMB8, PXDN, RFTN1, RIN2, RPL37A, RPS11, SACS, SMC1A, SNRPB, SPARC, SRSF1, TGFBR2, THBS1, TMEM230, TNFRSF10B, TNS3, TUBA1A, TYMS

Set: BRD-K04949373_Parthenolide_PC3_24.0_h_10.0_um
